Set: CPC020 HT29 6H-BRD-K85592362-10.0
Species: Homo sapiens
Database: Enrichr library LINCS L1000 Chem Pert
Set type: genes differentially expressed after treatment with a drug or compound
Resource: https://clue.io/

Up-regulated or higher (52):
AASS, AKAP13, ANXA11, ANXA2P1, ASAP2, CAPRIN1, CLU, CMAS, DRAM1, DTNA, ENTREP3, FERMT2, GNG5, GRB7, GRIK1, HAVCR1, IFNAR1, IGF2R, IGFALS, IL22RA1, IL6ST, IMPDH1, IPO9, KCNK15, MAGOHB,
MAP2K2, MEIS3P1, MIA2, MT1G, MTCL1, MTMR7, NBR1, NCR3, NEU2, NPM1, NR3C1, NRG1, NRP2, OGT, PPP1R14B, RTN3, SIGLEC8, SPICE1, TAPBPL, TAX1BP1, TGFB3, TGM3, TM4SF1, TMED5, WASHC3,
WWC2, ZNF329

Down-regulated or lower (26):
HSD17B12 ZNF862 ZNF821 GAR1 AKR1C1 DNASE1L1 ZNF91 CCDC40 CHKA GRB10 ARHGAP35 AQP1 CCL18 HCG4B GABRA4 ERBB3 CNTNAP1 ATP6V0A2 AP1M2 CCDC33 B3GALT1 ATXN7L1 SPX PCNX4 ARPP19
APOC1
